Set: BRD-K97365803_-666_MCF7_6.0_h_10.0_um
Species: Homo sapiens
Database: Harmonizome dataset LINCS L1000 CMAP Signatures of Differentially Expressed Genes for Small Molecules
Set type: small molecule perturbation
Association: gene-small molecule associations by differential expression of gene following small molecule perturbation
Measurement: gene expression by L1000 assay

Increased expression (45):
- AKR1B10 (aldo-keto reductase family 1 member B10)
- ALDH3A2 (aldehyde dehydrogenase 3 family member A2)
- ANXA4 (annexin A4)
- CASP1 (caspase 1)
- CASP10 (caspase 10)
- CAST (calpastatin)
- CCNG2 (cyclin G2)
- CDC42EP3 (CDC42 effector protein 3)
- CDK19 (cyclin dependent kinase 19)
- CITED2 (Cbp/p300 interacting transactivator with ED-rich tail 2)
- CLEC2B (C-type lectin domain family 2 member B)
- CNPY3 (canopy FGF signaling regulator 3)
- COL1A1 (collagen type I alpha 1 chain)
- DUOX2 (dual oxidase 2)
- EFEMP1 (EGF-like fibulin extracellular matrix protein 1)
- EVI2A (ecotropic viral integration site 2A)
- FZD5 (frizzled class receptor 5)
- GALC (galactosylceramidase)
- GSDMB (gasdermin B)
- H1-2 (H1.2 linker histone, cluster member)
- H2AC6 (H2A clustered histone 6)
- H2BC12 (H2B clustered histone 12)
- H2BC12L (H2B clustered histone 12 like)
- H2BC5 (H2B clustered histone 5)
- HBP1 (HMG-box transcription factor 1)
- KCNJ2 (potassium inwardly rectifying channel subfamily J member 2)
- LGALS8 (galectin 8)
- LYST (lysosomal trafficking regulator)
- MCTP1 (multiple C2 and transmembrane domain containing 1)
- MMP7 (matrix metallopeptidase 7)
- MTSS1 (MTSS I-BAR domain containing 1)
- MYOF (myoferlin)
- NEB (nebulin)
- NT5E (5'-nucleotidase ecto)
- NXN (nucleoredoxin)
- PBX3 (PBX homeobox 3)
- PLCB1 (phospholipase C beta 1)
- RNASE1 (ribonuclease A family member 1, pancreatic)
- RPS6KA5 (ribosomal protein S6 kinase A5)
- SEL1L (SEL1L adaptor subunit of SYVN1 ubiquitin ligase)
- TKTL1 (transketolase like 1)
- TTN (titin)
- TXNIP (thioredoxin interacting protein)
- UGT2B15 (UDP glucuronosyltransferase family 2 member B15)
- XIST (X inactive specific transcript)

Decreased expression (70):
- MTDH (metadherin)
- SLC27A2 (solute carrier family 27 member 2)
- GBP1 (guanylate binding protein 1)
- CDC25A (cell division cycle 25A)
- RGS1 (regulator of G protein signaling 1)
- NFIB (nuclear factor I B)
- 1060P11.3
- GABPB1 (GA binding protein transcription factor subunit beta 1)
- CXCL13 (C-X-C motif chemokine ligand 13)
- PSMG1 (proteasome assembly chaperone 1)
- ARPC5L (actin related protein 2/3 complex subunit 5 like)
- NPY1R (neuropeptide Y receptor Y1)
- IGHM (immunoglobulin heavy constant mu)
- LMO2 (LIM domain only 2)
- SLC20A1 (solute carrier family 20 member 1)
- CD69 (CD69 molecule)
- JMJD6 (jumonji domain containing 6, arginine demethylase and lysine hydroxylase)
- NME4 (NME/NM23 nucleoside diphosphate kinase 4)
- CXCL12 (C-X-C motif chemokine ligand 12)
- C3 (complement C3)
- LRRFIP1 (LRR binding FLII interacting protein 1)
- AMD1 (adenosylmethionine decarboxylase 1)
- IDI1 (isopentenyl-diphosphate delta isomerase 1)
- CCL21 (C-C motif chemokine ligand 21)
- CCL19 (C-C motif chemokine ligand 19)
- CYTL1 (cytokine like 1)
- CHI3L2 (chitinase 3 like 2)
- PTGDS (prostaglandin D2 synthase)
- RAB5IF (RAB5 interacting factor)
- TUBA4A (tubulin alpha 4a)
- RUNX3 (RUNX family transcription factor 3)
- GNAS (GNAS complex locus)
- G0S2 (G0/G1 switch 2)
- DNAJB1 (DnaJ heat shock protein family (Hsp40) member B1)
- PPIF (peptidylprolyl isomerase F)
- ITM2A (integral membrane protein 2A)
- CXCL14 (C-X-C motif chemokine ligand 14)
- KRT7 (keratin 7)
- RRS1 (regulator of ribosome synthesis 1)
- MXRA7 (matrix remodeling associated 7)
- FADS1 (fatty acid desaturase 1)
- DDX39A (DExD-box helicase 39A)
- NUP98 (nucleoporin 98 and 96 precursor)
- AK1 (adenylate kinase 1)
- SFN (stratifin)
- HMGCS1 (3-hydroxy-3-methylglutaryl-CoA synthase 1)
- SEL1L3 (SEL1L family member 3)
- MSLN (mesothelin)
- GGH (gamma-glutamyl hydrolase)
- C2CD2 (C2 calcium dependent domain containing 2)
- IFRD2 (interferon related developmental regulator 2)
- SLPI (secretory leukocyte peptidase inhibitor)
- HIGD1A (HIG1 hypoxia inducible domain family member 1A)
- NAA15 (N-alpha-acetyltransferase 15, NatA auxiliary subunit)
- CEACAM5 (CEA cell adhesion molecule 5)
- HOXC6 (homeobox C6)
- TFRC (transferrin receptor)
- P2RX5 (purinergic receptor P2X 5)
- GRWD1 (glutamate rich WD repeat containing 1)
- C1S (complement C1s)
- LGALS3BP (galectin 3 binding protein)
- LTF (lactotransferrin)
- INHBA (inhibin subunit beta A)
- GALNT3 (polypeptide N-acetylgalactosaminyltransferase 3)
- IGL (immunoglobulin lambda locus)
- PTP4A2 (protein tyrosine phosphatase 4A2)
- SEPTIN9 (septin 9)
- SRSF2 (serine and arginine rich splicing factor 2)
- HSPA1A (heat shock protein family A (Hsp70) member 1A)
- DNAJA1 (DnaJ heat shock protein family (Hsp40) member A1)
